Organism: Homo sapiens
Source: Enrichr library L1000 Kinase and GPCR Perturbations
Set type: genes differentially expressed after knockdown, knockout, mutation or overexpression of the named gene
Resource: https://clue.io/

Up-regulated or higher (300):
ACAD10, AFF3, AHCTF1, ALLC, AMN, ANKRD12, APC2, AQR, ARL4D, ARMC9, ATG2B, AVP, BAD, BAIAP2L2, BAZ2B, BRSK2, BRWD1, C14ORF56, C1QTNF1, C3orf18, CABP5, CACNA1B, CBFA2T2, CCDC134, CCDC71,
CCDC93, CCN2, CCNT2, CCP110, CD2BP2, CDK12, CDK13, CDK5R1, CDKN2D, CELF3, CEP131, CEP152, CEP162, CFTR, CHRNB4, CIRSR, CMKLR2, CNTLN, COLQ, CPEB3, CR1, CRIP1, CSF2, CSTA, CT62,
CTIF, CXCL2, DGCR8, DHX57, DIS3, DKKL1, DLX6, DNAJC4, DOK2, DPY19L1, DUX1, EDRF1, EIF3J, EIF5A2, EMC3, EMX1, ERAP2, ESRRA, ETV2, EXOSC4, EXTL3, FAAP24, FAM149B1, FAM182A, FAN1,
FBXL18, FBXW7, FFAR3, FGF22, FGFR2, FOXB1, FOXD3, FRMD4A, FRMD4B, FSCN2, FUBP1, GABARAPL3, GABRG3, GALK2, GDAP2, GNB5, GON4L, GP9, GPATCH4, GPER1, GPR162, GPR45, GRAP2, H2BC10, H3-4,
H3C8, H4C8, HERC1, HMX1, HRH1, HS3ST3B1, HYAL4, IL1A, IL22, IL23A, IL4, IRGQ, ISG20L2, IZUMO4, JAK2, KAT2A, KCNA2, KCNH4, KCNK7, KIAA0753, KIF24, KIZ, KLF17P1, KXD1, KYNU,
LAMA1, LCMT2, LIG4, LILRB5, LIN37, LINC01565, LINC02249, LOC646934, LPCAT4, MAL, MANF, MAP1A, MAPK4, MAPK8IP2, MAST1, MAST2, MCFD2, MCPH1, MEGF8, METTL4, MFAP3L, MGAT5, MGC2752, MLH3, MMP17,
MMP26, MON2, MPIG6B, MYO7B, NAA40, NAB1, NBR2, NEU2, NEUROG3, NF1, NIPBL, NPAS1, NT5C, OBP2A, OLAH, P2RX3, PCDHA5, PCSK5, PCYT1B, PDIA2, PDX1, PDZD7, PIKFYVE, PIN1P1, PIWIL1,
PKNOX1, PLA2R1, PLCB3, PLCH2, PODXL2, POLH, POLR2L, POU2F2, POU3F4, PPIEL, PPP2CB, PRDM10, PRKCG, PSD, R3HDM1, RANBP2, RASAL2, RB1CC1, RBM17, RC3H2, RCE1, RGP1, RIF1, RMND5B, RNF170,
RPA4, RPAIN, RPS28, RPS6, RPS6KB2, RRN3P1, RTEL1, RTF1, RXFP3, S1PR2, SAMD14, SBNO1, SCNN1D, SEL1L, SELL, SEMA3D, SERPINA3, SETX, SIGLEC8, SLC12A4, SLC27A2, SLC49A3, SLC4A5, SLC66A1, SLC67A2,
SLIT1, SNAPC3, SNRNP35, SOCS1, SPCS3, SPTLC3, STEAP1, STIP1, STK3, SUGP1, SUPT7L, SYNJ1, SZT2, TACC1, TAOK2, TAOK3, TASP1, TBX6, TECPR2, TECTA, TEX11, TGS1, THAP3, TIMM17B, TMEM160,
TMEM59L, TNFRSF9, TNFSF14, TONSL, TPP2, TPSD1, TRAPPC6A, TRBC2, TRIP11, TSC1, TUBB1, TUBGCP4, TUSC2, TUT1, UBR2, UGGT2, UNC5C, URB1, VEZT, VPS13A, VPS54, VWA7, WAPL, WDR44, YIPF3,
YIPF4, ZBTB39, ZBTB6, ZFC3H1, ZFR2, ZFTRAF1, ZIC4, ZKSCAN5, ZMYM1, ZNF133, ZNF174, ZNF200, ZNF222, ZNF224, ZNF227, ZNF235, ZNF318, ZNF444, ZNF45, ZNF551, ZNF613, ZNF614, ZNF668, ZNF75D, ZNF79

Down-regulated or lower (300):
DLGAP2, CASKIN2, AKAP6, HPCAL4, ARR3, OR1F1, PXN, SP3P, LRRC37BP1, DUS4L, POLR1G, DPH5, ADRA1A, PDE6A, SLC5A7, ZKSCAN3, PRAMEF11, ACAT2, DRG1, TRADD, SRRT, UBC, ACSL6, MMP16, SNX15,
ANK1, NDUFS4, CCL16, ARMC7, MTSS2, SLC25A30, TMC7, TOP3A, OR2H2, NFATC1, ANAPC13, PHF2, SPACA1, GSN-AS1, NUDT7, BTBD7, GAPDH, IFNA21, LMX1B, VPS13D, PADI1, MTMR8, ONECUT2, MRPL19, SPHK2,
OR2J3, OPN1SW, CIZ1, CYLC1, SLC24A1, OR12D3, TACR1, DNAJC16, ZBTB7C, MCF2, MYOZ3, TAAR2, PAPPA2, YY2, TBX1, ABCG4, DTX2P1-UPK3BP1-PMS2P11, TRMT61A, OR1F2P, RFTN1, SCN5A, LOC441204, GPR4, IFNA7, ADAM5,
OR1G1, KIR3DX1, HTR1F, CDH7, RPL9, PBX2, ZNF507, KIR2DL1, MRPS22, PIAS2, ADCK2, GNAS, CLEC4E, RGS7, KCNA4, ORC5, GEMIN8, ADCYAP1R1, TNK1, TRPC3, PGAP2, RPS3A, FAM66D, MRPL46, ADAMTSL2,
AKIRIN2-AS1, TAS2R8, NDUFA9, RECQL5, IFNA4, PIK3R2, CADM3, MMP25, AMELY, ZNF528, TPSG1, ATF6B, ZNF747, MRPL9, WNT16, GRIK3, INO80D, CLDN9, ABCB11, FCN2, KMT2D, ZNF286A, UBE2D2, FGF23, PLAC4,
MEFV, OR6A2, HACL2, BAHD1, CST8, KDM4D, PRKN, PREX2, GALR1, ENOPH1, DHODH, PLA2G2E, PARP1, HIF1A, SMAD9, TACO1, TPI1, NOS1, RS1, IFT122, MVK, KCNJ12, NPY6RP, ZCWPW1, PRAMEF12,
ASIC3, RAMP2, SLC30A3, TRPM3, LIMK1, POM121, OR5I1, HMGCL, PATZ1, PRR34, LOC400084, RFC2, KCNQ3, PDE11A, TAS2R4, MPL, MKS1, RPL21, SH3BP2, PRRG3, OR7A17, NUP88, MTMR10, FOXJ2, MBNL1,
CCN1, PRDX6, MTHFR, MTNR1A, KSR1, SCMH1, TAAR5, CRCP, TOMM70, NPAP1, LLGL1, PSG9, SUPV3L1, NYX, ELP4, ELSPBP1, SLITRK2, ATF7, RHO, HOXA4, SMG6, IL1RAPL2, H2AP, TACR2, SULT1E1,
HOXA2, DENND4B, CDC25C, PDAP1, OR7C1, RPS10, ATG10, IFNA2, IKZF2, ST8SIA5, SLC28A1, RPS27, DCAF17, AUNIP, OR3A3, OR52A1, USP2, AGK, SLC5A5, SRPK2, PYGL, PDGFB, HTR6, TUB, IFNA16,
CLCN2, FSTL4, RXRB, B4GALNT1, MUC8, PRX, SCUBE3, CCNK, PKD2L1, MEPE, SIRT5, RPS6KA6, LOC100507009, PCDHGA9, GLP1R, BPNT1, HMGN2, PAK4, DHX34, ZNF287, CD44, BRF1, PAX1, MRPL22, ART1,
DKFZP434C153, GRIN2B, FAM13C, GPX5, TUBBP5, IFNA17, ABCC8, SYT2, NRIP2, RRH, MRTFA, GPR32, ONECUT1, PSG1, C10orf95, PMS2P4, TRAIP, NFIX, CRISP1, EDN2, FANCA, TAB1, SPATA1, ERBB3, FOXN2,
TMCO1, EPPIN, PPIL2, HABP4, KRT33B, GSTT4, LPAR4, LUZP2, CHRNB3, RAD51B, SYDE1, MAT1A, TNK2, PCDHA2, RREB1, GALE, RARA, SNAI1, GJA5, ERCC8, NPPA, TIMM8A, REEP5, ADAM20, TNPO2

Set: TGFBR1 knockdown 96h HA1E
